# ZNF467

Organism: Homo sapiens
Source: CM4AI KOLF21J CRISPRi Gene Perturbation Atlas, Harmonizome

Up-regulated genes (230):
ACVRL1 ADAM29 ADRB2 ADTRP AGBL4 AGXT2 AIRIM AKR1B15 ALAS2 AMER3 ANKRD34A ANO3 AP1S2 ARHGDIB ATOH7 AVP AVPR1A AVPR1B B3GNT6 BACH1 BATF2 BEST4 BHMT BOLA2 BRINP3
BSND BTBD16 BTG4 C10orf105 C13orf46 C1QTNF7 CA7 CACNG3 CALCA CAPNS2 CARD11 CATSPERT CCDC177 CCDC7 CCR9 CD200R1 CDCP2 CELF3 CEP83 CFAP107 CFB CHAD CHM CHRND CHTOP
CIROZ CISD1 CLEC1A CLEC7A CLTC COLGALT2 COPB1 COXFA4L3 CRB1 CREB3L3 CSNK1E CTTNBP2NL DCST1 DLGAP1 DMBX1 DMP1 DMRT3 DNAAF1 DPEP2NB EBLN1 EID2 ERAP2 ERVFRD-1 ETDA F2
FAM151A FCRL1 FDPS FGF10 FRMD4B GFER GJB5 GLYATL1B GLYATL3 GOLGA6A GP1BA GPR149 GPR75 GRIA2 GRXCR1 H3-7 HECW1 HELB HES3 HMGB4 IGF2BP3 IKZF2 IL1R1 INSR IRGM
JAG2 KLB KLHL30 KLK14 KLK7 KPNA7 LAMP1 LCN12 LHX6 LOC128125816 LRRIQ4 LTK LYZ LYZL6 MAMLD1 MAPK11 MEIKIN MEX3A MFAP5 MFSD2B MMGT1 MS4A15 MYBL2 MYH6 MZB1
NANOS2 NAV2 NEFH NFIC NMUR2 NPBWR1 NXPE2 OPLAH OR2A5 OR2D2 OR52D1 OR9Q1 P2RY8 PAGE4 PCDHGB1 PDCL2 PDE7B PDIA2 PHF24 PIH1D1 PLA2G2A PNMA6F POTEJ PPP1R14D PPP1R3A
PRAP1 PRDM8 PRR20G PRRC2B PRRT4 PTPN14 PYHIN1 RAB40AL RBM19 RCN3 RCOR2 RGS19 RGS21 RHCG RHOB RHOJ RNPC3 ROPN1B RPUSD4 RSPH14 RUMY3 S100G SBSN SCARB2 SEC16A
SERPINI2 SGCG SIGLEC16 SIM1 SLC15A5 SLC22A13 SLC44A4 SLC49A3 SLC6A1 SLC6A4 SLC7A9 SOST SP100 SPAAR SPACA3 SPATC1 SPDYE6 SPEM1 SPINK6 STEAP4 STRN4 SUN3 SYCE3 SYCP1 TACR2
TAF7L TBC1D26 TBX20 TBX21 TCEA3 TMC8 TMCC3 TMEM132C TMIE TNFRSF14 TNFSF4 TNIP3 TPRX1 TRAT1 TRIM60 TRPT1 TTLL13 VCX3A VN1R1 VN1R2 VSX1 VTA1 YIF1A ZMYM1 ZNF541
ZNF785 ZNF99 ZPBP ZSWIM1 ZZEF1
